Organism: Homo sapiens
Source: Enrichr library LINCS L1000 CRISPR KO Consensus Sigs
Set type: genes differentially expressed after knockdown, knockout, mutation or overexpression of the named gene
Resource: https://maayanlab.cloud/sigcom-lincs/#/Download

Up-regulated or higher (244):
ABAT, ACSL3, AGT, AMDHD2, AMPD3, ANPEP, AOC1, AP1S1, ARG1, ARPC1A, ASAP1, ASNS, AUH, B2M, B4GALT1, BAALC, BAG2, BEX3, BGN, BIRC3, BZW1, C1S, CA12, CA2, CANX,
CAPG, CAPN6, CAPRIN1, CASP2, CCNB1IP1, CD151, CD164, CD9, CDC42, CEACAM8, CFB, CHI3L2, CHP1, CKB, CLDND1, CNN3, COCH, COL1A2, COL3A1, COL6A1, COL6A2, COL9A3, COPS5, CSTB, CTR9,
CTSZ, CYBRD1, CYTL1, DAZAP2, DCTN4, DIRAS3, DLAT, DLK1, DSE, ECI2, EIF2S3, ELN, EMP1, ENC1, ENPP2, ERGIC2, ERH, EXOC5, F13A1, F7, FER, FIS1, FN1, FOXC1, FOXD1,
FOXG1, FRS2, FSTL1, GANAB, GGH, GNB2, GOLIM4, GOLM1, GOLT1B, GPER1, GSN, GSTA1, GTF2I, HACD1, HACD3, HAL, HNRNPC, HP, HSPA4L, ID3, IFI30, IFITM1, IFITM2, IFITM3, IFRD2,
IL6ST, ITCH, ITGA10, ITM2C, JAM3, KCTD5, KDELR3, KRT17, LDHA, LEF1, LGALS3BP, LIF, LMO4, LOX, LOXL1, LRBA, LRIG1, LRRC17, LTF, MAGED2, MAP1A, MAPK1, MATN2, MAX, MECOM,
MED28, MICAL2, MNAT1, MPC1, MPP1, MRPL13, MRPS30, MRPS33, MS4A3, MSX1, MXRA7, MYL12B, NAT1, NCBP2, NDUFAF4, NDUFV2, NFATC3, NFKBIE, NKX3-1, NPY, NUDT6, NUSAP1, NUTF2, OLFML2B, PBK,
PCLAF, PCNA, PCOLCE, PDGFC, PEG3, PENK, PEX11B, PGGHG, PI3, PIP5K1A, PKM, PLAT, PLAUR, PLBD1, PLCB1, POLR2L, POSTN, PRDX2, PRKCA, PSAT1, PSMG2, PTGER3, PTN, PTX3, PXDN,
RAD23B, RBBP8, RBKS, RCN2, RELB, RETREG1, RIC8A, RIDA, RIT1, RNF130, RNF14, RNF141, RPA3, RPL26L1, RPS26, RTRAF, S100A2, SCAMP1, SCNN1A, SELENOP, SELENOT, SERPINA1, SERPINH1, SERPINI1, SGCB,
SH3BGR, SHMT2, SIAH2, SIRT3, SIX1, SLA, SLC16A1, SLC4A1, SLC9D1, SLIT2, SLPI, SMARCD3, SMOX, SNRPB, SNX7, SOBP, SOX9, SPIN1, STC2, STEAP1, STK24, TGIF1, TIMM9, TMEM135, TMEM41B,
TMSB15A, TNFRSF10B, TNNT1, TOM1L1, TPBG, TRH, TSPAN7, TSPAN8, TYMS, UAP1, UBE2H, UNC119B, VAPA, VPS72, WAC, WFDC2, XPO7, YIPF5, ZFHX4

Down-regulated or lower (243):
L1TD1, GREM1, S100A7, NANOG, FRZB, ALCAM, HDAC9, DAAM1, HOPX, TDG, FTH1, CTSC, REX1BD, DEGS1, AOX1, HSPA2, CEACAM5, CALML5, DUSP1, LCK, ADI1, IRAK3, CEACAM6, LMCD1, KYNU,
CD200, KLF4, RPL10, CD40, THBS1, MUC2, DUOX2, CD38, CADM1, MYRIP, CITED2, SPINK2, PODXL, MAP7, EIF1AY, DNAJC12, STON1, POU2AF1, CD36, VWF, OPN3, TIMM22, UPK1A, HSPA1A, ZNF611,
USP9Y, DAPP1, NLGN4X, TOB1, NPTX2, INAVA, PABPC4, TMEM158, ZNF160, LRP8, CPM, ADM, CAST, CD300A, ELF5, ACTG2, SFXN3, APOD, ST6GALNAC2, PPP1R13B, KRT7, PBX1, CRISP3, PSAP, ARNT2,
HPGD, ADGRG6, ZNF589, KANK1, PIEZO1, TFAP2C, ALDH1A1, LMO3, NEDD9, RPS4Y1, KAT2B, ROBO1, ATF3, GPNMB, TGFBR3, IDO1, TUFT1, HSD17B6, TMEM160, TOX3, CCDC85B, SDC1, S100A8, GATA6, RASIP1,
CXCL14, RNASE6, PTGER4, PLN, ZBTB20, LUC7L3, NOTCH2NLA, CA4, TSPO, RARRES1, RB1, ATP8B1, LYZ, ITGB7, QPCT, MCTP1, VLDLR, CRIM1, PLEKHM1, NPIPB3, MYH11, DIP2A, SKAP2, DDX3Y, NFE2L3,
PLXNB2, CYP4B1, IKZF1, HLA-DQA1, PLAAT3, FUBP1, PDZRN3, EDN1, CXADR, CXCL5, LIMCH1, POLR1B, CASP10, VPS13C, ADH1B, GOLGA8H, MYO1F, C4BPA, ITGA8, DGKZ, RIPK4, COBLL1, GGCT, SLC39A8, EPB41L4B,
ZNF721, GNA15, LCP1, TRIM24, ATP1A2, REG3A, BASP1, PLK1, NAV2, STS, HAUS2, GNPTAB, GALC, AMIGO2, SPOCK1, MMP7, EAF2, MCOLN1, PLXNC1, FBXW12, MID1, KRT81, CHST1, PARM1, PDGFRA,
CXCL11, ENAH, DHDDS, LPCAT1, ORC1, SCGB2A2, GOLGA8A, HOMER3, S100A9, GRB7, IRF6, DHRS9, BMP6, PIR, ADGRF5, GPR137B, SIK1, CNR1, CXCL9, MS4A4A, PTGER2, CALD1, MCAM, GNG11, NETO2,
NTS, SLAMF1, LIN28A, ACKR3, WSB1, RHOBTB1, KDM5D, NVL, TXNDC9, LXN, MFAP5, SCGB1D2, SLC15A2, AKT3, LEFTY1, SLAMF7, RNF43, PELI1, RNASE1, HS2ST1, TUBB2A, PGAP3, MAOA, STK10, MAP3K5,
LY75, SPINK4, KIAA0930, IRS2, LYN, TNFRSF17, CRABP1, ZFP36L2, SEL1L3, SRC, BHLHE41, JCHAIN, PRR11, GPX2, GNA14, NRCAM, HNMT, CCR2

Gene list: GPX6
